# Pemetrexed_NCI-H596

Organism: Homo sapiens
Source: Harmonizome dataset Tahoe Therapeutics Tahoe 100M Perturbation Atlas
Set type: drug perturbation
Association: gene-drug perturbation associations by differential expression of gene following drug perturbation
Measurement: gene expression by RNA-seq

Pemetrexed perturbation in NCI-H596 cell line (Tahoe Therapeutics)

Increased expression (100):
ERO1A PDE10A TXNRD1 HSP90AA1 PPP3CA PDPK1 NRG1 ELL2 GNPDA1 CSNK1A1 RBM26 DOCK4 SPTBN1 AKAP9 NAMPT SPAG9 USP9X FAM13A RBPJ XRN2 HNRNPA1 SMAD3 MKI67 BRD4 ZC3H13
KPNA1 SEPTIN9 DSCAM PUM2 NPM1 RPLP2 KIF5B LMO7 TANC2 FRYL UGP2 DNAJC3 ARID1B PPP2R5E KTN1 EGLN1 EPB41L2 KMT2C TPM3 PPP1R15A PNISR FLNA JAK1 ESYT2 LRRFIP1
BTAF1 USP3 BACE2 TAS2R14 PDIA4 UBE2D2 AFF4 P4HB TBC1D22A ABI1 RPS25 ADNP HSPD1 COPA KANSL1 NOP58 PFKFB4 SLC2A3 ARGLU1 JARID2 GPRC5A ITGA2 PAFAH1B1 ANKRD28 LAMA4
ACTN4 TAB2 CCNY TPD52 TNKS PITPNC1 AFTPH APP ABTB2 DNAJC5 PTGES3 PMEPA1 AHR PDE4D NAV2 MT2A EIF4A1 RPL37 ZSWIM6 ROCK2 SKAP1 PLCB1 FTH1 FAF1 HERC4

Decreased expression (100):
- VIM (vimentin)
- IGFBP3 (insulin like growth factor binding protein 3)
- HSPA5 (heat shock protein family A (Hsp70) member 5)
- EXT1 (exostosin glycosyltransferase 1)
- ACTG1 (actin gamma 1)
- MYCBP2 (MYC binding protein 2)
- MACF1 (microtubule actin crosslinking factor 1)
- PALM2AKAP2 (PALM2 and AKAP2 fusion)
- COL1A1 (collagen type I alpha 1 chain)
- RB1CC1 (RB1 inducible coiled-coil 1)
- NDRG1 (N-myc downstream regulated 1)
- ANKHD1 (ankyrin repeat and KH domain containing 1)
- VMP1 (vacuole membrane protein 1)
- CD44 (CD44 molecule (IN blood group))
- CD2AP (CD2 associated protein)
- TRPS1 (transcriptional repressor GATA binding 1)
- TENM3 (teneurin transmembrane protein 3)
- YWHAZ (tyrosine 3-monooxygenase/tryptophan 5-monooxygenase activation protein zeta)
- NFAT5 (nuclear factor of activated T cells 5)
- GAPDH (glyceraldehyde-3-phosphate dehydrogenase)
- LDHA (lactate dehydrogenase A)
- FLNB (filamin B)
- RPS6 (ribosomal protein S6)
- SLC5A3 (solute carrier family 5 member 3)
- ATP13A3 (ATPase 13A3)
- EIF1 (eukaryotic translation initiation factor 1)
- NCOA1 (nuclear receptor coactivator 1)
- ZMYM2 (zinc finger MYM-type containing 2)
- MAP4 (microtubule associated protein 4)
- CALU (calumenin)
- DLG1 (discs large MAGUK scaffold protein 1)
- VCL (vinculin)
- P4HA1 (prolyl 4-hydroxylase subunit alpha 1)
- GPC6 (glypican 6)
- IQGAP1 (IQ motif containing GTPase activating protein 1)
- RICTOR (RPTOR independent companion of MTOR complex 2)
- MBD5 (methyl-CpG binding domain protein 5)
- LUC7L3 (LUC7 like 3 pre-mRNA splicing factor)
- RBM25 (RNA binding motif protein 25)
- RPLP0 (ribosomal protein lateral stalk subunit P0)
- MARCHF6 (membrane associated ring-CH-type finger 6)
- ZNF148 (zinc finger protein 148)
- ITGB1 (integrin subunit beta 1)
- PPFIBP1 (PPFIB scaffold protein 1)
- ATP2B1 (ATPase plasma membrane Ca2+ transporting 1)
- ENO1 (enolase 1)
- B2M (beta-2-microglobulin)
- AKAP12 (A-kinase anchoring protein 12)
- NF1 (neurofibromin 1)
- LAMB3 (laminin subunit beta 3)
- CNOT2 (CCR4-NOT transcription complex subunit 2)
- NBAS (NBAS subunit of NRZ tethering complex)
- BTBD9 (BTB domain containing 9)
- ANKRD17 (ankyrin repeat domain 17)
- GNAS (GNAS complex locus)
- ZFAND3 (zinc finger AN1-type containing 3)
- YWHAB (tyrosine 3-monooxygenase/tryptophan 5-monooxygenase activation protein beta)
- ARID4B (AT-rich interaction domain 4B)
- IMMP2L (inner mitochondrial membrane peptidase subunit 2)
- DDX17 (DEAD-box helicase 17)
- AHNAK (AHNAK nucleoprotein)
- KDM3A (lysine demethylase 3A)
- RPL19 (ribosomal protein L19)
- RPL35A (ribosomal protein L35a)
- MAML2 (mastermind like transcriptional coactivator 2)
- NALF1 (NALCN channel auxiliary factor 1)
- SEC31A (SEC31 homolog A, COPII component)
- INHBA (inhibin subunit beta A)
- UBR5 (ubiquitin protein ligase E3 component n-recognin 5)
- CLTC (clathrin heavy chain)
- MATR3 (matrin 3)
- TPT1 (tumor protein, translationally-controlled 1)
- CD55 (CD55 molecule (Cromer blood group))
- MYO10 (myosin X)
- POLR2A (RNA polymerase II subunit A)
- RPS17 (ribosomal protein S17)
- CTNNA1 (catenin alpha 1)
- USP34 (ubiquitin specific peptidase 34)
- RLF (RLF zinc finger)
- SF3B1 (splicing factor 3b subunit 1)
- PTK2 (protein tyrosine kinase 2)
- HSP90AB1 (heat shock protein 90 alpha family class B member 1)
- MAGI2 (membrane associated guanylate kinase, WW and PDZ domain containing 2)
- NKD1 (NKD inhibitor of Wnt signaling pathway 1)
- MON2 (MON2 regulator of endosome-to-Golgi trafficking)
- RPS12 (ribosomal protein S12)
- SLC38A1 (solute carrier family 38 member 1)
- FAT1 (FAT atypical cadherin 1)
- KMT2E (lysine methyltransferase 2E (inactive))
- MED13 (mediator complex subunit 13)
- PEG10 (paternally expressed 10)
- HNRNPA2B1 (heterogeneous nuclear ribonucleoprotein A2/B1)
- GOLGA4 (golgin A4)
- MDGA2 (MAM domain containing glycosylphosphatidylinositol anchor 2)
- NAP1L1 (nucleosome assembly protein 1 like 1)
- EEF2 (eukaryotic translation elongation factor 2)
- SMYD3 (SET and MYND domain containing 3)
- ANKRD11 (ankyrin repeat domain 11)
- MMP1 (matrix metallopeptidase 1)
- MARK3 (microtubule affinity regulating kinase 3)
